# CPC006 VCAP 6H-gw 843682x-10.0

Organism: Homo sapiens
Source: Enrichr library LINCS L1000 Chem Pert
Set type: genes differentially expressed after treatment with a drug or compound
Resource: https://clue.io/

Up-regulated or higher (35):
APIP APOE ARID5A ATF4 BCAT2 C5 CCDC144A CD4 CDC45 CLU CYP39A1 EDA ESR1 EXOC2 GAR1 HAX1 HBB HCK HTR3A IQGAP1 JUN MIA2 MSX1 PKP3 PLS1
PSMA7 RFC2 RPAIN SPACA9 ZNF783 ZNF787 ZNF79 ZNHIT2 ZNHIT3 ZNHIT6

Down-regulated or lower (32):
GMDS, DPT, PPP2R5D, HLA-DRA, KYAT3, IGFBP6, ADAM23, CDK10, NCR3, ARMC1, LARP1, GP9, FTSJ1, LAMB4, CCDC30, HBS1L, NRXN2, MAPKBP1, MAP2K2, KNOP1, ITGA2, ECEL1, CLDN15, KRT5, ACOX1,
CEP57, ARL8B, ATXN2L, CEP135, DPY19L2P2, PLK1, ALG12
